Gene list: Carbofuran
Species: Homo sapiens
Database: Enrichr library LINCS L1000 Chem Pert Consensus Sigs
Set type: genes differentially expressed after treatment with a drug or compound
Resource: https://maayanlab.cloud/sigcom-lincs/#/Download

Up-regulated or higher (245):
ABCC4, ACADM, ACAT2, ACOX2, ACP5, ACTA2, ADD3, ADH5, ADIRF, AGPAT5, AHCY, AHR, AKAP12, ALDH1A3, ANKRD6, ANPEP, AREG, ATP5PD, B3GNT2, B4GAT1, BBOX1, BEX1, BLM, BZW1, CASP2,
CAST, CCL17, CD200, CD79A, CD79B, CD99, CDH2, CEMIP, CFI, CHL1, CHMP4A, CHODL, CIAO3, COCH, COL11A1, COLEC12, CRABP1, CREM, CRIP2, CSGALNACT1, CXCL12, CXCL14, CYB5A, CYCS, CYP4B1,
DACH1, DALRD3, DNAJC12, DNAJC6, DPEP1, DUSP11, E2F2, EAF2, ECM1, EGF, EIF2S3, EIF4A3, EIF4G1, EIF5, EIF5A, ELL2, ENPP2, EREG, ERGIC2, EXO1, F13A1, F2R, FABP1, FAH, FAR2,
FCMR, FCRL2, FKBP14, FMO1, FMO4, FOLR1, FOXF1, FSCN1, FST, FTO, FUCA1, GAP43, GATM, GBA3, GINS2, GMPR, GPR137B, GPX4, HAT1, HBB, HIP1, HOXD1, HSD11B2, HSPA8, HSPE1,
IFI44L, IFI6, IFIH1, IFIT1, IFITM1, IFITM2, IFITM3, IGFBP2, IGFBP5, IL1R1, IL6ST, IMP3, IMPDH2, IRX5, ISG15, ISG20, ISYNA1, ITFG1, ITGB3BP, ITGBL1, JPT1, L1CAM, LGALS9, LPAR1, LRRC17,
LYL1, LYPLA1, MAB21L1, MAB21L2, MAGEB2, MAN2B1, MAPT, MCOLN1, MDFIC, MDH1, METRN, MGP, MLF1, MMD, MOCS2, MRPL15, MRPL18, MRPS18B, MRPS33, MS4A1, MX1, MX2, MYCBP, NAT1, NDUFB3,
NETO2, NFKB2, NGRN, NPR3, NPRL2, NPY, NR4A2, NUP85, OLFML2B, OXA1L, PAX5, PCNA, PCTP, PDCD4, PDGFD, PDHB, PEX11A, PGAM1, PHACTR1, PHLDA1, PHOX2A, PHOX2B, PLAT, PLIN2, PLPPR4,
PLSCR4, PNO1, POGLUT2, PPP2R5C, PRKACB, PRKCD, PRRX2, PRSS21, PTGS1, PXMP4, RASGRP3, RASSF2, RBBP4, RBP1, RCAN1, REL, RFC3, RGS13, RNF5, RPP38, SCG2, SELENBP1, SELENOP, SERPINB9, SERPINE2,
SERPINI1, SFTPB, SLC15A2, SLC16A1, SLC16A4, SLC17A3, SLC27A2, SLC39A8, SLIRP, SMAD3, SMARCC1, SMYD3, SNRPB, SORL1, SPARC, SRGN, ST6GAL1, STAG3, STAR, TBXA2R, TFB1M, TFPI, TFRC, TGFBR2, TGIF2,
THBS2, THY1, TIPARP, TKTL1, TMEM106B, TNFAIP8, TOX, TRH, TRIM22, TUBB2A, TUBB2B, TYMS, UBE2E3, VCAM1, VPREB3, WDR12, XPO7, XRCC5, ZBTB38, ZDHHC11

Down-regulated or lower (242):
MED13, PSAT1, CDA, TFF2, S100P, DLD, LIMK2, TRIM29, DSP, VWF, ATXN7, ARAP2, SERPINA3, PODXL, ACSL1, MPZL2, LAMB3, SPINK1, ATP9A, TWF1, PPL, CLTB, HIPK1, CYP2C18, ANXA3,
ZNF185, RBP4, SLC7A1, XPOT, CHMP3, DDIT4, DES, SVIL, TCN1, S100A12, IGSF6, KCTD12, S100A8, NAMPT, RUFY3, HSPA1A, FCGR3B, TRPS1, STUB1, CD36, SLCO4A1, GPX3, PPP1R12A, S100A14, SLC25A14,
CD14, GABRP, ACADVL, VEGFA, TUG1, S100A9, ANXA9, IL32, NPIPB3, CPVL, PGC, TACC2, NOTCH2, SPEN, SLC7A5, LPP, PEG3, TFF1, LTBP3, SLC6A14, ZEB1, PLPP3, ENO2, APOL1, NXN,
GABARAPL1, KRT14, FCN1, ITM2A, IDO1, KANK1, CHPT1, CLIC3, MFAP5, AGR2, BCAP31, XBP1, NR2C1, RTN1, FPR1, SORBS1, SLTM, DENND1B, PTPRE, CALML5, IL1RN, G0S2, KDM5D, LMO4, USP7,
CASP7, CUX1, HMOX1, APBB2, GBP2, SHMT2, VLDLR, AKAP9, BASP1, NELL2, ALDH1A1, TNFAIP2, PYCARD, ORM1, SLC7A7, VPS4B, HSPG2, THBD, KLK10, AQP3, SIDT2, CHST2, FLNA, LYZ, HSPA6,
KCND3, ARG1, ADAM28, INSIG1, ERBB2, AMIGO2, ATF3, MACF1, CHAC1, NOTCH2NLA, MSL1, LIPG, COPS7A, TNFSF10, MYH9, PDZK1IP1, CLIC4, NFATC3, PICALM, HSD17B6, LARP6, FABP4, APLP2, LCN2, SCGB2A1,
TVP23B, STK26, MNDA, VNN1, TAX1BP3, ZDHHC17, CRISP3, KLHL21, MLPH, ESR1, GNAS, RPS4Y1, NADK, CHI3L1, PSMD2, CDS1, CYBB, LGALS2, MAP1LC3B, PIEZO1, PLOD2, ITGAM, FCGRT, FCER1G, ACTN1,
FGL2, NUPR1, PI3, CSF2RB, PLBD1, ADAM10, TLK2, MT1M, CADPS2, SLPI, MICAL2, FN1, ELP1, TSPAN13, MCTP1, NCOR2, PRUNE2, PLXNC1, KRT5, PDLIM5, FGR, CD93, QPCT, MICALL1, SCAF4,
TMEM158, PERP, FEZ2, CXCL9, HOPX, CST3, RTN3, AHNAK2, ALOX5AP, MAN2A1, CLEC7A, RABAC1, TGM2, ZNF83, CKAP4, KLK11, STAB1, LTF, SERPINA1, AMOTL2, PKP1, TM9SF3, ASNS, GALNT3, ACKR1,
PROM1, GRN, MMP7, PDIA6, TACSTD2, INHBB, PRKCZ, IRAK1, TYMP, NSDHL, KDM7A, PAWR, CXCL10, XYLT1, ADM, ATP11B, ALDH2
